Organism: Homo sapiens
Source: Harmonizome dataset LINCS L1000 CMAP CRISPR Knockout Consensus Signatures
Set type: gene perturbation
Association: gene-gene associations by differential expression of gene A following perturbation of gene B
Measurement: gene expression by L1000 assay

Increased expression (246):
CPVL, PTK2, FABP7, FHL1, RGCC, AREG, SCRG1, F3, TMT1A, GNAS, RPA3, PROM1, XIC, MAGT1, MAMLD1, CLU, DOK5, ASCL1, PADI2, PEG3, SERPINF1, KIF20A, COL15A1, WDR7, CCN2,
AK4, EVI2A, TNNT1, TMEM38B, NRGN, NUCKS1, THYN1, SLC26A2, NT5E, BIRC5, AQP3, POLE2, PDLIM3, GOLGA8A, CCNA2, FCER1A, ITM2A, SLN, MXRA5, POSTN, REEP1, IDH2, IRS1, MEF2C, MYBPC1,
NUSAP1, TM9SF3, PCLAF, RCN2, SEMA3C, MYOT, CDKN3, SERPINA5, MBD1, KRCC1, MAGEA3, DHRS2, TFPI2, CAST, RGS1, TRPS1, PEG10, GINS1, RGS10, CAMK2N1, ARL6IP1, DDX21, SLC38A1, TMOD1, TNIK,
A2M, CXCL12, PCP4, ECI2, CCNG1, CDH2, PLEKHF2, KRT7, KRT17, HPF1, ANO10, GINS2, MRPS16, ARID4A, COPS4, LGALS1, DLGAP5, OIP5, ADK, GEMIN2, GFAP, AQP4, COMMD8, GBP2, PLPBP,
PRKD3, FHL2, HMGB2, CA3, LAMB3, SLC5A6, GSTO1, PRKCQ, PLN, WASHC4, IFRD2, GAP43, HOMER1, NKX2-2, APOB, CSRP3, CRBN, PBX1, SYNM, ACTN2, SH3BGR, PEX11A, DKK1, TNNI2, H2AX,
NUP37, PHLDA1, GPC3, TNNI1, PTTG1, MB, LDB3, GLIPR1, HMMR, PKIA, DHFR, MYH2, PLAT, NSL1, HADHA, NDUFA9, GALNT6, CEP55, MMP12, TIMM8B, CHI3L2, ITGAE, GCA, MYL2, HACD1,
SORBS1, PDE8B, APOA2, SUB1, CD48, SKP1, AP1S2, OXSM, BTBD1, TGM2, LTF, DES, EMP1, TKTL1, CHI3L1, SAMD4A, HSDL2, NPM1, NUDT6, TMED2, DNTT, ZBED8, TMEM14B, SOX11, RMI1,
ATRAID, PMP2, LANCL1, G0S2, LY6H, TLK2, RNASEH2A, KCNJ16, INHBB, HELLS, ASPM, SLC2A4RG, MCUB, DIRAS3, DST, LAPTM5, GPM6A, TNNC1, NEK2, CCNE2, PRIM1, GPR37, CUTC, HIGD1A, AMIGO2,
ACAT2, ATP5F1C, BARD1, RPRD1A, MAP2K5, SELL, MYOZ2, THSD7A, PPP3CB, TPM3, CD200, MORF4L1, MIR22HG, EXOSC9, LAMC2, MRPL39, ARPC5, SELENOW, DLK1, LRRC17, SORL1, CETN2, SMAD3, KHDRBS3, TCEAL9,
MYL1, CDCA3, FAM107A, AKAP9, ACTA1, TIPRL, GAD1, NRCAM, ZNF91, KLHL41, RSL24D1, PSMD10, LAMB1, AFP, CST3, PDIA3, CAPN2, ENPP1, ERLIN2, TIMM22, DYRK4

Decreased expression (225):
CEACAM6, KRT14, IRS2, AEBP1, HSPA1A, IFI27, S100A9, GPNMB, GLOD4, PHGDH, SERPINB2, MT1G, MGLL, SPRR1B, SIK1, KLK10, INSIG1, EZR, KRT6A, KRT16, GJA1, CDC20, SPRR2B, PLXNB2, PMP22,
GPRC5A, LYPD3, MYO1B, CEACAM5, GCNT3, MCOLN1, HSPA2, ASS1, KLK11, CDKN1A, GPX2, RND3, MLPH, SPRR1A, FBLN1, BIK, MT1X, RALB, IL1RN, CXCL1, SERPINB4, MVP, IGF2R, DNMT3A, DHCR7,
CD55, MINK1, MALL, SLC2A6, DHCR24, FNDC3B, CCNB2, LGALS3BP, KIAA0930, EGFL6, CA12, JCHAIN, NXN, CHAC1, COL7A1, IGFBP2, CKS2, FXYD3, CTSA, MT1H, HMOX1, SPON2, TNS3, EPHA2, SCD,
TRIM29, PRAME, TOX3, COL6A2, COL4A1, H2BC5, SERPINB3, CSTA, HMGCS1, EGR1, TMPRSS2, TNFAIP2, HSPA6, DUSP5, PLXNA1, KRT6B, MYH9, DSP, S100A7, S100A12, APOBEC3B, PLXND1, GADD45A, COL16A1, COL1A1,
SERPING1, TP63, RELB, LPCAT1, DNAJC12, AP3D1, COL6A3, RBM47, TK1, C1QB, CTSL, LIG1, YARS1, UBE2S, RACGAP1, C2, MELK, MAOA, INPP4B, CRISPLD2, ACADVL, MSMO1, SCEL, GRN, HSPH1,
CST6, IMPA2, KIF14, SCPEP1, S100A11, PDLIM1, COL5A2, ALDH1A3, BUB1, GALC, FSCN1, CITED2, NCOR2, MET, PLEKHM1, CNOT4, CCL13, CYP27B1, TICAM1, AKR1B1, ADD3, CXCL5, RHCG, TAX1BP3, FKBP11,
NVL, RAB38, TARS1, ISLR, SQSTM1, PI3, BCL3, ARNT2, CDIPT, RUNX3, TACSTD2, PSAT1, PIM1, TMEM176B, TRIB3, FGFR3, PERP, RNF19B, FOSL2, SERPINB5, SOCS1, SYNPO, ADM, OSR2, JAG1,
SPC25, PPL, TGFBI, IL1B, MX1, BRD4, ECM1, ACTN4, SAMD9, ETS2, ASF1B, RIN2, RABEP2, IGHMBP2, LMNB1, MT1HL1, MNT, MMP2, PHLDA2, TMEM45A, NTS, CXCL13, IGF1R, TTK, INHBA,
PLAU, ELF4, ADRB2, POU2AF1, CDK5RAP3, EIF1AY, PTPRN2, APOL1, MCM5, HSPA9, MICAL1, DNMT3B, NHERF1, SNAI2, LY6D, PLK1, SPRR3, MFSD1, ZC3H12A, SPR, LRRC32, EPHX3, BGN, CYP4B1, FTH1

Gene list: SPPL2B
signal peptide peptidase like 2B. This gene encodes a member of the GXGD family of aspartic proteases. The GXGD proteases are transmembrane proteins with two conserved catalytic motifs localized within the membrane-spanning regions. This enzyme localizes to endosomes, lysosomes, and the plasma membrane. It cleaves the transmembrane domain of tumor necrosis factor alpha to release the intracellular domain, which triggers cytokine expression in the innate and adaptive immunity pathways. Multiple transcript variants encoding different isoforms have been found for this gene. [provided by RefSeq, Jul 2008] (NCBI Entrez Gene Database, 56928)
Link: https://ncbi.nlm.nih.gov/gene/56928
